trioxysalen-2516
Homo sapiens, Harmonizome dataset CMAP Signatures of Differentially Expressed Genes for Small Molecules

Set type: small molecule perturbation
Association: gene-small molecule associations by differential expression of gene following small molecule perturbation
Measurement: gene expression by microarray

Increased expression (98):
ABTB2, ACSBG2, ANGPT4, ATN1, ATP1A3, AZGP1, BHMT, BLTP1, BUB1, CALCA, CALD1, CAMK1G, CAMK4, CCL16, CDC14A, CDC42, CELSR3, CLCN5, CYP4F8, CYP7B1, DCAF1, DNAJC16, DSG3, EFNA5, ERAP1,
ESR1, FGFR3, FLJ11292, FXYD6, GABBR2, GEM, GMPR, GPC1, GRIA1, H2AC14, H3C8, HAPLN1, HAS2, HOXB1, HOXB3, ICA1, IGFBP5, IL17A, IL1RAPL2, IL6ST, INPP4A, KHSRP, LAMC3, MCAM, MED16,
MIR622, MTARC1, MTHFR, NDOR1, NDUFB7, NEFM, NOTCH3, NXPH4, OR7A17, PADI1, PHC3, PHLPP2, PKP1, PRDM1, PRX, PTAFR, PTGIS, PXDN, RHOD, ROCK2, ROS1, RPE65, SAMD14, SEC14L1, SIX2,
SLC17A7, SLC35G2, SLC6A13, SLCO1A2, SPO11, SPOCK2, SRSF7, SSTR4, STARD13, SVIL, TADA3, TEF, TIMP2, TMPRSS15, TNFRSF10D, TNFRSF12A, TP73, VTN, ZER1, ZFTRAF1, ZNF235, ZNF440, ZNF556

Decreased expression (100):
- CCL20 (C-C motif chemokine ligand 20)
- TMBIM1 (transmembrane BAX inhibitor motif containing 1)
- RRAS (RAS related)
- GCNT1 (glucosaminyl (N-acetyl) transferase 1)
- PAK1 (p21 (RAC1) activated kinase 1)
- KDM7A (lysine demethylase 7A)
- SIRT1 (sirtuin 1)
- ZNF8 (zinc finger protein 8)
- TRAPPC14 (trafficking protein particle complex subunit 14)
- H2BC10 (H2B clustered histone 10)
- KPNA4 (karyopherin subunit alpha 4)
- RPA4 (replication protein A4)
- PFKM (phosphofructokinase, muscle)
- SNRPN (small nuclear ribonucleoprotein polypeptide N)
- CD82 (CD82 molecule)
- ZNHIT2 (zinc finger HIT-type containing 2)
- PTTG3P (pituitary tumor-transforming 3, pseudogene)
- RINT1 (RAD50 interactor 1)
- DDX31 (DEAD-box helicase 31)
- HPSE (heparanase)
- TMC5 (transmembrane channel like 5)
- INPP5E (inositol polyphosphate-5-phosphatase E)
- ECI1 (enoyl-CoA delta isomerase 1)
- MRM1 (mitochondrial rRNA methyltransferase 1)
- RHOBTB2 (Rho related BTB domain containing 2)
- HSPB6 (heat shock protein family B (small) member 6)
- RIGI (RNA sensor RIG-I)
- QTRT1 (queuine tRNA-ribosyltransferase catalytic subunit 1)
- CD9 (CD9 molecule)
- TRPV1 (transient receptor potential cation channel subfamily V member 1)
- DDIT3 (DNA damage inducible transcript 3)
- ARSB (arylsulfatase B)
- TTC33 (tetratricopeptide repeat domain 33)
- TRAF6 (TNF receptor associated factor 6)
- IL18 (interleukin 18)
- TIPARP (TCDD inducible poly(ADP-ribose) polymerase)
- C1orf56 (chromosome 1 open reading frame 56)
- SPINT1 (serine peptidase inhibitor, Kunitz type 1)
- CYP17A1 (cytochrome P450 family 17 subfamily A member 1)
- SCUBE3 (signal peptide, CUB domain and EGF like domain containing 3)
- GLTP (glycolipid transfer protein)
- ANKRD13C-DT (ANKRD13C divergent transcript)
- DOCK4 (dedicator of cytokinesis 4)
- PPFIA4 (PPFI scaffold protein A4)
- KCNK5 (potassium two pore domain channel subfamily K member 5)
- FBXL15 (F-box and leucine rich repeat protein 15)
- ARID3B (AT-rich interaction domain 3B)
- FMO4 (flavin containing dimethylaniline monoxygenase 4)
- ZNF747 (zinc finger protein 747)
- ACADS (acyl-CoA dehydrogenase short chain)
- SPATA2L (spermatogenesis associated 2 like)
- SLC9A8 (solute carrier family 9 member A8)
- PTGER2 (prostaglandin E receptor 2)
- UNC119 (unc-119 lipid binding chaperone)
- CENPC (centromere protein C)
- TMEM268 (transmembrane protein 268)
- GALE (UDP-galactose-4-epimerase)
- PLA2G15 (phospholipase A2 group XV)
- PDZD7 (PDZ domain containing 7)
- HIVEP1 (HIVEP zinc finger 1)
- ANXA3 (annexin A3)
- FEM1C (fem-1 homolog C)
- KANSL1L (KAT8 regulatory NSL complex subunit 1 like)
- TMEM177 (transmembrane protein 177)
- METTL8 (methyltransferase 8, tRNA N3-cytidine)
- RNF2 (ring finger protein 2)
- ZNF428 (zinc finger protein 428)
- ZBTB10 (zinc finger and BTB domain containing 10)
- TET3 (tet methylcytosine dioxygenase 3)
- ASB7 (ankyrin repeat and SOCS box containing 7)
- FANCF (FA complementation group F)
- C21orf91 (chromosome 21 open reading frame 91)
- BMAL2 (basic helix-loop-helix ARNT like 2)
- ITGA2 (integrin subunit alpha 2)
- RTL8C (retrotransposon Gag like 8C)
- TRPM2 (transient receptor potential cation channel subfamily M member 2)
- ZNF329 (zinc finger protein 329)
- ADORA3 (adenosine A3 receptor)
- MOCS3 (molybdenum cofactor synthesis 3)
- SNX16 (sorting nexin 16)
- SGMS1 (sphingomyelin synthase 1)
- GMEB1 (glucocorticoid modulatory element binding protein 1)
- TAF13 (TATA-box binding protein associated factor 13)
- KDM8 (lysine demethylase 8 (putative))
- BAG4 (BAG cochaperone 4)
- CD69 (CD69 molecule)
- RARS1 (arginyl-tRNA synthetase 1)
- MAPKBP1 (mitogen-activated protein kinase binding protein 1)
- GSTCD (glutathione S-transferase C-terminal domain containing)
- PPP2R2D (protein phosphatase 2 regulatory subunit Bdelta)
- DCUN1D1 (defective in cullin neddylation 1 domain containing 1)
- ERCC6L (ERCC excision repair 6 like DNA helicase)
- INF2 (inverted formin 2)
- WWC3 (WWC family member 3)
- NFKBIB (NFKB inhibitor beta)
- DHX57 (DExH-box helicase 57)
- GRAMD1B (GRAM domain containing 1B)
- GIPC1 (GIPC PDZ domain containing family member 1)
- CDKN1A (cyclin dependent kinase inhibitor 1A)
- CA5BP1 (carbonic anhydrase 5B pseudogene 1)
